# NEK9 knockdown 96h PC3

Organism: Homo sapiens
Source: Enrichr library L1000 Kinase and GPCR Perturbations
Set type: genes differentially expressed after knockdown, knockout, mutation or overexpression of the named gene
Resource: https://clue.io/

Up-regulated or higher (300):
ABCB8, ACTR2, ADAM12, AIRE, ALDH1L1, ALDH4A1, ALKBH4, ALPK1, ANGEL1, ANKRD40, APOL6, ARAP3, ARHGAP1, ARHGEF15, ARHGEF16, ARNT, ARSD, ASF1A, ATG10, ATP1A3, BAZ1B, BLVRA, BMP1, BRAF, BRF1,
BUB3, C19orf73, CACNA1I, CADM3, CAMKK2, CAPN1, CASK, CASP2, CASP5, CBLB, CC2D2B, CCDC40, CCDC92, CD33, CD5, CD8B, CDH17, CDON, CDS1, CEACAM1, CEACAM3, CETN1, CFLAR, CHRM4, CHRNA1,
CHRND, CNOT4, CNOT6, COPS2, COQ8B, CPA4, CSAD, CSNK1D, CTNNBIP1, CYBC1, CYP39A1, DAB2, DAG1, DALRD3, DCAKD, DDR1, DEF6, DLEC1, DNAAF2, DNAH3, DTX2P1-UPK3BP1-PMS2P11, DUSP4, DYRK1B, DYRK3, EAPP,
EBLN2, ECM2, EIF3I, EIF4G3, ELK1, ELOVL5, EMX1, EPB41L4A-DT, EPN2, EPN3, EXPH5, FAM120C, FAM153A, FAM174C, FAM215A, FDFT1, FNBP1, FOXN1, FST, FURIN, GABRR2, GBX1, GJB4, GMDS, GPNMB,
GPRC5D, GSPT1, GSTCD, GSTZ1, GZMM, H2BC7, H6PD, HCG9, HMG20B, HMGN1, HOXC11, HPS1, HSBP1, HSPB2, HTR4, HYAL1, IFNA10, IGF2BP2, IL25, IP6K2, IRF2BP1, JPT2, KCNC1, KCNK12, KDELR1,
KIR2DL3, KLC2, KMT5A, KPNA2, LAMA4, LGALS3BP, LGALS9, LGMN, LHX3, LOC729164, LONRF3, LUZP4, LZTS1, MAP7, MAPK13, MAPK9, MC5R, MCCC2, MCM9, ME2, MED12, MGRN1, MINDY1, MIP, MLXIP,
MORF4L1, MPIG6B, MRPL41, MRPS27, MSRB1, MT3, MTF2, MVP, MYO7A, MYT1, NAP1L1, NCOA2, NDRG3, NDST1, NDUFB6, NEUROD2, NFKB1, NOD1, NOS1AP, NOX5, NPIPB3, NTRK2, NUP188, OAS1, OAZ3,
OGFR, OR10C1, OR10H3, OR7C2, OTUD4, P4HB, PARVB, PCK2, PDCD6, PDE4C, PDGFA, PEX11A, PFKFB4, PHAF1, PHB1, PHLDB1, PIP4K2A, PLEKHB1, PMCH, POLR3B, POU2F2, POU3F3, PPCDC, PPFIA2, PPIL2,
PRR4, PRSS23, PSMD5, PSME1, PTPRN2, RAB4A, RABEP2, RABGAP1, RALGDS, RARB, RBBP5, RBP3, RELA, REST, RFX1, RHEB, RHPN1-AS1, RING1, RPLP2, RPS2, RREB1, RRN3P1, RUBCNL, RYR2, S100A14,
SARDH, SCAND2P, SEM1, SFRP5, SHQ1, SIPA1L1, SLC24A2, SLC2A9, SLC35C1, SLC38A10, SLC6A7, SMO, SMR3A, SNAP25, SP110, SPAG5, SPDEF, SPINT1, SPP1, SPTBN1, SPTBN2, SPTBN4, SPTBN5, SRCAP, SRGAP3,
SRPK2, SRPRA, SSTR3, STAM2, STMN2, STRN, SYNRG, SYT12, TAF6L, TARS2, TAS2R13, TBC1D2B, TBC1D8B, TBX2, TGM2, THOP1, THRB, TK2, TMBIM6, TMEM258, TPSG1, TRIM27, TRIM52, TRRAP, TTLL5,
TWF2, UBE2D2, UBQLN4, UBTD1, ULBP1, USP7, UTY, VPS13D, VPS35L, VWA7, WDR48, WDTC1, WNT7A, WWC1, YLPM1, ZDHHC3, ZFR, ZKSCAN1, ZNF205, ZNF280B, ZNF282, ZNF446, ZNF665, ZNF749, ZNF84

Down-regulated or lower (300):
ABCG4, ACOXL, ADAM22, ADAM3A, ADAMTSL2, ADGRD2, ADH5, AIPL1, AIRIM, AMOT, ANKLE2, ANXA2P1, ARFGEF1, ARMC8, ATAD2B, ATG4B, ATP1B4, ATP6V0A2, ATP6V1D, ATXN3L, BAD, BCO1, BPESC1, BRSK2, BTBD8,
BTC, BTF3P11, C1orf35, CABP2, CACNA1G, CASP10, CC2D1A, CCDC144A, CCHCR1, CDC20, CDKL5, CENPM, CLCA3P, CLDN6, COX10, CPVL, CRACDL, CRADD, CRYZL1, CUL2, CYLC1, CYSLTR1, DAD1, DBR1, DCUN1D2,
DEDD, DENND2A, DLX4, DNAJC28, DNMT1, DONSON, DRD1, DTWD1, DVL3, ECD, EMC6, EMILIN2, ENOPH1, EPB41L4B, EPHA5, ERCC1, ERCC3, ETNK1, ETV3, EXOSC1, F2RL3, FAAH, FAM135A, FAM13C, FAM224A,
FBXL18, FCRL2, FDPS, FGF5, FOXJ2, FRK, FUZ, FYCO1, GARNL3, GLRA1, GNAI3, GNGT1, GNMT, GPATCH4, GPR135, GPR75, GPR85, GRIK3, GUCA1A, GYS2, H2AC15, H3C12, H4C6, HCG4B, HNRNPA3P1,
HOXD9, HPRT1, HRH4, HTR7P1, IARS2, IER2, IFNA5, IHH, INSRR, ITFG2, ITGAE, ITGB7, ITPA, JMJD6, JPH3, KCNH6, KIF20A, KIF2C, KLHDC10, KNL1, LDAH, LETM1, LINC00474, LINC00837, LOC100093698,
LOC100127886, LOC100505960, LRIT1, LRP12, LRP5, LRRC2, MAGEB3, MAP2K7, MC3R, MCF2L2, MDFI, MED14, MFSD6, MGC2889, MIR622, MMP14, MORC1, MRPS14, MRPS2, MSC, MSH4, MTERF4, MTMR6, MTPAP, MYBBP1A,
NDST2, NDUFAF5, NECTIN3, NOP56, NPAS3, NPHP1, NR2E3, NR2F6, NSD1, NT5DC2, NT5DC3, NUDT13, NUP54, NUP85, OR1G1, OR2J2, OR2W1, OR7E24, P2RY1, P3H1, PAF1, PARD6A, PBOV1, PCDH11X, PCDH11Y,
PCDHA6, PCDHGB6, PCIF1, PCNA, PCSK6, PDC, PDE5A, PDE6C, PFDN1, PIN1, PPBPP2, PPP1R3A, PPP3CB, PRDM5, PREX2, PRKCI, PRPS1L1, PRR16, PSMD2, PURG, RAB40A, RAB40AL, RAD21L1, RAD51B, RARS2,
RBM34, RFC1, RFC2, RNASEH2B, RND3, RNF32, RPE65, RPF1, RPL10, RPL17, RPL23A, RPL27A, RPLP0, RPS12, RPS13, RPS19, RPS20, RPS24, RPS27, RPS27A, RPS3, RPS6KA6, RPS7, RPSA, RPUSD2,
RTCB, SEPHS1, SERPINI2, SGF29, SKIC3, SLC35B1, SLC39A1, SLC4A10, SLC67A2, SLC75A1, SLCO5A1, SLITRK2, SMYD2, SNRPB, SOX12, SOX14, SOX30, SPACA1, SPAG16, SPO11, SPRYD7, SRPK3, STAMBPL1, STS, STUB1,
SULT1C2, SUPT16H, SUPT3H, SYCP1, TAF5, TAS2R9, TBXA2R, TECTA, THOC5, TMEM156, TMEM209, TMEM70, TMEM8B, TNFRSF10B, TNNI3K, TNP2, TPI1, TRAM2, TRO, TTTY2, UBA1, UBE3A, UBE3C, UPK1A, UQCC1,
URB2, USH2A, USP27X, USP9X, VPS33A, VPS45, WASHC5, XPO4, ZFP2, ZFTRAF1, ZIC4, ZNF155, ZNF214, ZNF223, ZNF225, ZNF234, ZNF235, ZNF407, ZNF41, ZNF471, ZNF674, ZNF675, ZNF688, ZNF81, ZSCAN5A
